Set: BRD-A08003242_RHODOMYRTOXIN B_A375_24.0_h_10.0_um
Species: Homo sapiens
Database: Harmonizome dataset LINCS L1000 CMAP Signatures of Differentially Expressed Genes for Small Molecules
Set type: small molecule perturbation
Association: gene-small molecule associations by differential expression of gene following small molecule perturbation
Measurement: gene expression by L1000 assay

Increased expression (129):
DYRK3 WIPI1 PAPSS2 ADIRF GEM SH3GLB1 MYO1D CFB ASS1 CHI3L1 PYCR1 CSGALNACT2 ASNS NR4A3 IGKV4-1 COL9A2 TXNRD1 TAF1D 1060P11.3 DLGAP4 GOLT1B CEMIP VAT1 ISG20 RABGGTB
MAFF GTPBP2 CYP51A1 TFAP2A ATF4 OGT AARS1 KDELR3 VEGFA ARMCX1 GADD45B CHAC1 SQLE PDGFA SLC19A2 NPC1 GATAD1 XBP1 ZFP36 DNAJB2 MICAL2 ARHGEF2 INPP1 RUBCNL COPA
CA1 PLAGL1 GATA3 IFRD1 CTH DNAJB9 HSPA13 HES1 WARS1 CDKN1A IGHM DDIT3 CXCL2 SQSTM1 ATF3 INSIG1 ZFP36L2 GUSBP3 RNMT NUPR1 MSMO1 ZC3H15 TNFRSF10B CCNB1IP1 MT1X
ATM SNHG32 TUFT1 SLC38A1 LARP6 SARS1 MED8 MME XPOT TRIB3 CTTN SEC24D NDRG1 FADS1 SIK1 S100A14 RIOK3 KLHL24 LPIN1 DHCR7 HMOX1 INHBA SHMT2 ARMCX3 RPS6KA2
CARS1 ARHGAP29 OPTN ADAMTS1 NEAT1 SLC39A8 FHL2 CD55 EPAS1 RBCK1 BZW2 SCG5 CEBPG RHOQ H1-0 PCK2 AHNAK2 GRB10 EIF2AK3 NIBAN1 HERPUD1 HMGCS1 GREM1 NCF2 ZNF331
CBLB STC2 WDR45 BIRC3

Decreased expression (221):
AKAP7, AKR1B10, ALDH1A1, ANP32E, ARL6IP1, ASF1B, ASPM, ASRGL1, ATAD2, AURKA, AURKB, BIRC5, BNIP3, BST2, BUB1, CACYBP, CALD1, CARHSP1, CBFB, CBX1, CCNA2, CCND3, CCNE2, CCNF, CD24,
CD59, CDC42, CDC6, CDCA3, CDCA4, CDCA8, CDK1, CDKN3, CEMIP2, CENPA, CENPF, CENPM, CENPN, CENPS, CENPU, CEP55, CFI, CHMP6, CKAP2, CNP, COL4A2, COL9A3, CSGALNACT1, CTSC, CXCL14,
CYBA, DAG1, DAPK1, DCN, DEPDC1, DHFR, DKK1, DLGAP5, DNAJC9, DNM1, DNMT3B, DTL, DYNLL1, DYNLT3, ELAVL1, ENPP2, EPB41L2, EPHA3, ERBB3, ESPL1, EZH2, FABP5, FEN1, FGFR3, FLRT2,
FOXM1, GGH, GINS2, GINS3, GPX3, GSTA4, GSTM3, GTSE1, H2AX, H4C3, HADH, HELLS, HJURP, HLA-DPB1, HMGB1, HMGN3, HMMR, HNRNPA2B1, HNRNPD, HNRNPM, HPRT1, HSPA1A, HSPA8, IGF1R, JPT1,
KIF11, KIF14, KIF15, KIF18B, KIF20A, KIF23, KIFC1, KPNA2, LAMC1, LAPTM4B, LIG1, LMNB1, LUM, LYPD1, MARCKSL1, MCM10, MCM2, MCM3, MCM4, MCM5, MELK, MGP, MKI67, MPHOSPH9, MYBL2,
MYH10, NASP, NCAPG2, NEIL3, NELL2, NPTX2, NPY1R, NREP, NUP210, NUSAP1, OIP5, OLFM1, PAFAH1B3, PBK, PBX1, PCLAF, PDS5B, PFN2, PKIA, PLAC8, PLK1, POLA1, POLE2, POLR3K, PON2,
PRC1, PRIM1, PRKAR2B, PRMT1, PROM1, PSCA, PSRC1, PTCH1, PXMP2, RACGAP1, RAD54B, RBP1, RFC5, RMI1, RRM1, RRM2, S100A4, S100B, SELENOT, SEPHS1, SERPINA3, SFPQ, SHCBP1, SKP2, SLC16A3,
SLC19A1, SMAD3, SMC2, SMC4, SNRNP25, SNX10, SPAG5, SPARC, SPC25, SPDL1, SRSF1, SRSF2, SRSF3, SRSF6, SRSF7, STMN1, SUB1, SYNCRIP, TACC3, TCF4, TFDP1, TGFBR2, TIMELESS, TMEM14A, TMEM97,
TMPO, TOP2A, TPM1, TPX2, TRA2B, TROAP, TSPAN8, TUBB, TUBB4B, TUBB6, TYMS, UBE2C, UBE2E3, UBE2S, UNG, VBP1, WIF1, WNT5A, WWTR1, ZMYND8, ZWINT
